Organism: Homo sapiens
Source: Enrichr library L1000 Kinase and GPCR Perturbations
Set type: genes differentially expressed after knockdown, knockout, mutation or overexpression of the named gene
Resource: https://clue.io/

Up-regulated or higher (300):
MMADHC, MUC1, OR10H2, LIN37, CBR4, ACTN2, CCDC82, ETV6, ELAC1, KPLCE, ADGRB2, DLG2, PKD2L2, KIR2DL1, MED25, LINC00588, BIN3-IT1, UBL5, SFTPB, PELP1, POLH, ARHGEF38, SIAH1, KIR2DL2, EEF2,
USP2, TCP10L3, LYPLA2, EIF1AY, ARL14, SMO, CNOT4, PPP1R11, KCNV1, RGS12, OR7A17, GAREM1, SSTR1, FOXA1, MCL1, LUC7L3, ZNF711, UNC50, DNAJB12, APBB1, ATP8B3, COPG2IT1, CRYBG2, MAPK11, ITGB3,
LINC02249, FASLG, LHB, MYRIP, ULBP1, CHD2, ABCG5, PHTF2, FURIN, DDX27, CHRNB2, MAD1L1, ATP5F1C, UBXN1, TULP4, OSBP2, TAF6L, ATXN3L, KRTAP4-7, WASL, PDGFA, MAPK8IP2, KIR2DS4, VPS53, ATRX,
PRKAG2, PICK1, TMEM74B, LOC100131298, TSR1, MEF2D, PHF24, PRKCA, FLJ13224, FSD1, SHMT1, IGFLR1, TAC3, RPL13P5, EIF3F, LCN1, DOCK6, TMC6, DENND3, CNOT8, KIR3DL3, HEXIM1, ZFYVE9, GSK3A, CADPS,
EPS8L1, EAPP, KIR2DL3, RIMS2, PRSS8, STAG3L1, CFAP410, SPAG6, GAD2, AGL, CACTIN, SAP30L-AS1, MTMR12, ZNF221, WRNIP1, CLTB, MIA2, DGKI, PAK1IP1, ZNF749, HACL2, RC3H2, FBXW11, CD151, CACNA1D,
PRKCE, GPR85, SPTLC3, STX1A, HAAO, SEC14L2, CEP152, ZNF280B, KCNK13, ID2B, DLL3, H2AC4, STUM, C1QL1, GLI1, PCDHGA9, CRYBB2P1, KLHL18, HS3ST1, MFGE8, IGF2-AS, CCAR2, SLC2A1, SIGLEC8, APOL3,
RAC1, TRIM58, REV3L, BRWD1, CDY1, EXPH5, LILRB5, GAL3ST1, SH3BP1, PFKL, FUT2, ZFP69B, PPIAL4A, MOCOS, H2BC11, PIK3IP1, ATP5PO, WNT10B, NENF, ZNF354A, GALR1, PORCN, ARL4D, NPPA, ANKRD55,
KBTBD2, H2AJ, GON4L, TNXB, AVPR1A, HSD17B7, CDH15, E2F2, FNTA, CFAP70, PML, DOCK5, TRPM1, RAD21L1, PPP4R4, PPL, NPFFR1, STAB2, SDK2, OSGIN1, VPS13D, TMEM143, ADIPOR2, BMP6, MED14,
MYOC, RORB, EXD3, KIAA0319, FBXO38, ZNF701, FZR1, NKX2-5, OMG, GRB10, PDZD7, OPRD1, GADD45B, ELK4, OR11A1, RBP3, PARP3, GRIK5, AOC4P, ZBTB7A, LSAMP, PRRC2A, ZBTB22, SNRPN, PPARD,
PTPN14, CHRNA10, ANKRD12, ACKR5, MTMR7, MASP2, ARID5B, HOXA5, PHF14, KCNH1, PIN4, GCM1, CLCN5, TAF13, RTL8A, EPB41L4A, OSBPL10, SCGB1A1, NR4A1, NCOR2, SLC35E2A, C1QBP, ATXN2L, SHC3, KIR3DL1,
SMR3A, EYA2, HBBP1, LINC01711, PITPNA, RNF167, KANK3, TLX1, DDI2, WDR25, CNKSR2, PCDH11Y, NR2F1, DKKL1, ZFTRAF1, CYP11B2, HTR7, DPYSL4, DDIT4, B3GALT2, VHL, POU6F1, B3GNT4, ARMC7, AOC2,
NMNAT2, HSF2BP, ZNF350, FOXL2, ZNF407, SCRIB, EWSR1, ASH1L, GNA15, FGF13, ALMS1, MYL12B, POLR1F, GABPB1-IT1, APC, PSMG2, PDCD6IP, SOX14, CCDC92, R3HDM1, GRM7, EIF4A1, KRTAP9-9, LOC79999, MAPRE2

Down-regulated or lower (300):
TIMM9, HS3ST3B1, TEX13B, MOS, YAP1, ICA1, MPZL1, DTYMK, DYNC1I2, ZNF174, APOBEC1, GFI1B, CERK, TBC1D13, PSMB2, ETV2, EXOSC1, TXN2, SLC12A6, CHST10, GLIPR1, DEPP1, NDUFAB1, PLAGL2, PAICS,
RPL41, RSL24D1, CNGB3, ZCCHC4, KPTN, RSU1, ATRAID, ASB1, GUSB, CD6, PFDN4, ZC2HC1C, PREB, ACACA, FANCA, LRPPRC, CITED1, MRPS14, KIF1C, SCLY, MAD2L1, ADAMTS13, OGFOD3, RPL13A, CCDC15,
MRPL46, LRP8, ATP10D, CRCP, RPS12, ACHE, LONP1, ZNF688, YPEL1, KIF2A, TMEM223, SLC25A38, MATN2, PRM1, TIMELESS, CCDC91, TBC1D9, VPS26C, SLC26A10P, AMELY, MYDGF, C16orf95, CTSW, PTTG3P, IVD,
ST3GAL2, KIF20A, BORCS6, HCRTR1, OPRM1, NBAS, KLHL1, RANBP1, CCDC70, TNFRSF10C, DNM1, HLA-F-AS1, TNP1, COPA, PIWIL1, SLC25A31, MYF6, PENK, PRIM1, MUSK, NR2C1, F2RL3, RAD50, TAS2R7, NRL,
FASTK, UBE2N, UCP3, TNNI3, RPL30, RPS18, NBEA, DDX54, NUP188, MMS19, ZNF215, CCR6, EIF2B2, DUS4L, PHOX2B, PLEK, NELFB, DCAF7, MSRB1, MAP7, ESRRB, ZNF16, NAGLU, UNKL, KIF20B,
HEXA-AS1, RPS15, MGAT2, CFAP74, SPATA31C2, AAGAB, TMEM161A, ANKRD7, H1-1, PC, TTC4, TEX11, EDDM3A, DUS1L, UPF3A, RAD51, CYP2R1, RANBP2, TARBP2, IGHMBP2, ZKSCAN1, SLC29A2, RPS10, POLR3F, RPL23A,
SMARCAL1, TPST1, TMPRSS5, RHBDD3, IL36RN, RPL32, RAMP2, LYPLA2P1, CLBA1, FAT1, NARS2, IL2, METTL8, C5AR2, SOX30, TP53AIP1, RPL39, CDH22, ZNF324B, NEK2, TDRD1, LRAT, MRPS2, SYDE1, EEF1E1,
REXO4, GSTM2, ZBTB24, RRP9, HAP1, THOP1, ANXA2P1, KXD1, PIGV, CXCR6, NOL11, FNDC8, CWF19L1, PPM1F, CISD1, ESPL1, LOC100506571, CACNG5, PRPF6, CKS2, ADCY10, NME3, LRRC19, CEACAM3, TTLL3,
ASF1B, RRP1B, APOBEC3A, ZNF202, CASQ2, TOLLIP, TRIM68, EEF1A1, ADISSP, SEMA4G, LDHAL6B, CDCA8, RPS4X, MLST8, SYCP1, ASMT, CD80, CFAP43, MAPRE3, TMEM43, LLPH, WASHC3, CMAHP, ATP1B1, MTNR1B,
HBQ1, RNF32, BCAS4, E2F1, LRRC41, GDNF, GAK, UNC45A, SPTLC1, LINC00472, ADAM3A, EFHC1, RBMXL2, KIF4A, ZNF629, GABRG3, GP2, GTF3C4, HOXC6, GOLIM4, AZGP1P1, TRGV5, PSME2, IRGC, RAPSN,
PPP2R3C, PURG, DYNC2LI1, INTS7, ALX4, GSTT4, NOL10, RPS29, EEF1G, PPP2R5A, CLDN15, FUT7, KLHL22, ARFGEF2, PPIL2, NRDE2, TEX28, IL36G, TBX4, PAQR4, ACKR2, CATSPERZ, FGF6, PYCARD, WWC3,
HOXA3, MYL7, RPS23, RAD54L2, AKAP4, PLA2G3, SLITRK5, BIRC5, SCNN1G, RECQL5, ERCC8, ARMC6, OR2H2, HCRT, LMX1B, INVS, CCDC33, SPAG5, BLTP1, SH3BP2, NT5M, PHF7, CARS1, B9D2, PRUNE1

Gene list: RXRB knockdown 96h PC3
